Compound: isoxsuprine
Species: Homo sapiens
Database: DSigDB
Evidence: expression signature from Connectivity Map microarrays

Down in HL60 cells (27):
- RAD23B (RAD23 nucleotide excision repair protein B)
- STIP1 (stress induced phosphoprotein 1)
- ERLIN1 (ER lipid raft associated 1)
- RBBP4 (RB binding protein 4, chromatin remodeling factor)
- SNORD14C (small nucleolar RNA, C/D box 14C)
- PGK1 (phosphoglycerate kinase 1)
- SNORD14D (small nucleolar RNA, C/D box 14D)
- MCM4 (minichromosome maintenance complex component 4)
- RRM1 (ribonucleotide reductase catalytic subunit M1)
- UBE2J1 (ubiquitin conjugating enzyme E2 J1)
- LINC00273 (long independently transcribed non-coding RNA 273)
- HSP90AB1 (heat shock protein 90 alpha family class B member 1)
- PPIF (peptidylprolyl isomerase F)
- RFC3 (replication factor C subunit 3)
- NARS2 (asparaginyl-tRNA synthetase 2, mitochondrial)
- TMEM230 (transmembrane protein 230)
- MSH6 (mutS homolog 6)
- PSAT1 (phosphoserine aminotransferase 1)
- ENO1 (enolase 1)
- SRSF1 (serine and arginine rich splicing factor 1)
- RAB1A (RAB1A, member RAS oncogene family)
- AK2 (adenylate kinase 2)
- CCZ1 (CCZ1 vacuolar protein trafficking and biogenesis associated)
- HSPA8 (heat shock protein family A (Hsp70) member 8)
- NFYB (nuclear transcription factor Y subunit beta)
- EIF5A (eukaryotic translation initiation factor 5A)
- CCZ1B (CCZ1B vacuolar protein trafficking and biogenesis associated)

Up in HL60 cells (9):
MT2A, MT1X, MT1M, MT1E, MT1F, MT1P3, MT1H, MT1HL1, MT1G

Down in PC3 cells (3):
- SPATA1 (spermatogenesis associated 1)
- SERPINE1 (serpin family E member 1)
- GBX2 (gastrulation brain homeobox 2)

Up in PC3 cells (29):
- CEMIP (cell migration inducing hyaluronidase 1)
- CTH (cystathionine gamma-lyase)
- STC1 (stanniocalcin 1)
- CD55 (CD55 molecule (Cromer blood group))
- ISG20 (interferon stimulated exonuclease gene 20)
- IL11 (interleukin 11)
- MT1M (metallothionein 1M)
- BCL2A1 (BCL2 related protein A1)
- MX1 (MX dynamin like GTPase 1)
- PTGES (prostaglandin E synthase)
- LYPD3 (LY6/PLAUR domain containing 3)
- SLC30A1 (solute carrier family 30 member 1)
- AQP3 (aquaporin 3 (Gill blood group))
- TBL1X (transducin beta like 1 X-linked)
- DMBT1 (deleted in malignant brain tumors 1)
- PTHLH (parathyroid hormone like hormone)
- DUSP1 (dual specificity phosphatase 1)
- IL33R (interleukin 33 receptor)
- ITPR1 (inositol 1,4,5-trisphosphate receptor type 1)
- MT1F (metallothionein 1F)
- MAP7 (microtubule associated protein 7)
- GK (glycerol kinase)
- SMOX (spermine oxidase)
- TGFB2 (transforming growth factor beta 2)
- ARL14 (ARF like GTPase 14)
- GPRC5A (G protein-coupled receptor class C group 5 member A)
- MT1X (metallothionein 1X)
- TFPI (tissue factor pathway inhibitor)
- HSD17B2 (hydroxysteroid 17-beta dehydrogenase 2)
